Organism: Homo sapiens
Source: Enrichr library LINCS L1000 Chem Pert
Set type: genes differentially expressed after treatment with a drug or compound
Resource: https://clue.io/

Up-regulated or higher (152):
ELF3, ATF3, GCC2, ESR1, TBC1D9, LGALS3, CIRBP, LTA4H, NPIPB3, GPR137B, DLK1, MUC5B, TNNT1, PDE4A, CREBL2, CDK19, GALNT7, SCGB2A1, DSG2, DDB2, PLIN3, UCP2, BTG2, GM2A, SPTLC2,
CLDN10, SRGN, IFITM2, CRIP1, MYOF, SYNJ2, TRPM4, RPL36, CANT1, HBP1, PLEKHA5, NQO1, EIF3D, H2AC6, DEPTOR, IGBP1, PCBP2, FOXO3, CD55, GPR37, TSPAN1, GOLGB1, MYO6, HES1, TIPARP,
RAP1GAP, TOM1L1, ATP9A, RGS10, LCN2, TRIM2, SWAP70, EIF4B, TFF3, NUCB2, NEAT1, TMC5, SH3BP4, SNHG32, CDKN1C, MLPH, CTSL, ATP5MC2, EFNA1, SDCBP, IFITM1, CDKN1B, MAP7, CEACAM6, ABCG1,
GPRC5A, NOP53, MAGEA3, GADD45B, NCK2, CTDSP2, VIM, SERPINB1, CLDN3, CARMIL1, GALNT6, AHNAK, WNT5A, IRS1, TUT7, ITPR3, SLC2A10, DKK3, TSC22D1, TSC22D3, HEBP1, ZNF185, EEF1A2, MB, LAMP2,
FXYD3, ANXA11, PCMTD2, IER3, STAT6, MAFF, KCNN4, TMPRSS4, CLDN4, RETREG1, RAB11FIP1, PHLDA1, LGALS1, CCNG2, MARF1, MVP, PLCB4, ERBB3, CDK7, STXBP2, CD99, IFI27, FBP1, SYT17, LXN,
TGIF1, NBR1, CBLB, CST1, S100P, VPS51, GDF15, GULP1, POLR1D, EIF3F, CEACAM5, IFITM3, ARHGEF3, MAGED2, MGLL, PRAME, CBR3, SLC35A3, ZNF277, AMIGO2, MAGEA6, AGR2, P2RX4, ASMTL, MXI1,
PRSS8, ZNF217

Down-regulated or lower (131):
SUB1, SLC16A1, DNM1L, TUBG1, TRA2B, MCM10, CA2, CKS2, HACD3, TUBA4A, CDC25A, TCL1A, CDKN3, TNC, PEG10, ICMT, C3, UCHL1, PNP, HIGD1A, SLC7A5, WT1, LRRC59, HMGCS1, BCHE,
CHRDL1, INSIG1, LSM5, ANP32E, EBP, GUCY1A1, CDC42, DHCR7, ZWINT, E2F2, FRZB, IFRD2, EZH2, SORBS1, TMEM45A, CDC7, HPRT1, ATP5MC1, STMN1, SMC4, JCHAIN, HLA-DQA1, MKI67, GCH1, AMD1,
TMEM38B, MAOA, CXCL9, RRM2, DHCR24, RCN2, ATAD2, CYP1B1, ATP6V0E2, ALDH2, LMO4, CXCL10, SRM, KPNA2, H2AX, NSD2, GNAS, DTL, OPA1, PLOD2, AGT, HLA-DQB1, EIF4E, NME1, EFS,
ABAT, H4C3, RGS4, CTPS1, SRSF10, HSPA1A, KIF20A, JMJD6, PTGDS, RFC4, DCXR, C1QBP, AKR1B10, PHGDH, LYPLA1, ALDH1A1, CCDC86, SSX2IP, CHI3L1, SCD, CCL2, UBE2S, CYCS, CHEK2, QDPR,
TMPO, NUSAP1, HSPH1, KRT5, EFNB2, CCL19, FADS2, SLC35B1, PCP4, SNRPA1, ADH1B, PGAM1, CXCL13, SLBP, GPX3, MCM4, DKK1, FADS1, REEP1, NPTX2, MYCBP, PPIC, SLC5A6, MYBL2, CCNA2,
RTN1, BAG2, KRT14, POP5, SCG2, AURKA

Gene set: LJP006 SKBR3 24H-GSK-2126458-0.37
